Organism: Mus musculus
Source: Enrichr library RNAseq Automatic GEO Signatures Mouse
Set type: genes differentially expressed between conditions of a GEO RNA-seq study

Up-regulated or higher (250):
Six1, Rpl10a-ps1, Fbn1, Scrg1, Msn, Dynlt1c, Aurkb, Ptma, Lgals1, Rbm8a, Rpl7, Nusap1, Sox8, Pclaf, Hmmr, Hnrnpf, Insl6, Rfc4, Hnrnpab, Prc1, Ndc80, Sox4, Plod2, Akr1b1, Impdh2,
Hmgn1, Rps27l, Cenpa, Arpc1b, Col9a1, Hoxa5, Rbm3, Hmgb2, Mad2l1, GM10722, Lsm5, Vcan, Wasf2, Kif24, Gm15427, Acan, Dhfr, Sec61g, Cdc42se1, Fndc3c1, Fyb1, Rpl22, Fitm1, Skap2, Emp3,
Gpsm2, Cks1b, Wdr31, Ash2l, Dqx1, Rps18-ps3, Cdca3, Cdca2, GM10800, Cdkn2c, Cenph, Rpl30-ps9, Pbk, Rnaseh2b, Rpl7a, Abhd2, Tk1, Gpnmb, Slc38a6, Tpm4, P4hb, H2az1, Fbln5, Ebf3, Fbp1,
Mcm7, Tspan6, Tcf12, Rack1, Ezh2, Col2a1, Gm10175, Esco2, Slc12a4, Chd7, Cald1, Litaf, Hmgn2, Lims2, Selenoh, Mia, Bub1, Irx5, Cnih4, Dctpp1, GM10040, Cdk1, Ckap2, Rps2-ps10, Gm4294,
Ifi30, Cyp2j6, Olig2, Mki67, Lig1, Nxf3, Ppic, Cdca5, Itgb1, Myl12a, Myc, Cenpf, Smc2, Knl1, Ybx3, Actl6a, Casp12, Ddx39a, Cstdc2, Cks2, Nasp, STRA13, Hapln1, Prdx4, Uhrf1,
Mtap, Dynlt1b, Ncapg, Gm10709, Bgn, Col11a1, Xlr3c, Ddah2, Mcm5, Knstrn, Rrm1, Rpl18, Dtymk, Sned1, Rrm2, Tpx2, Smoc1, GM9864, Kif20b, Plk1, Dynlt1f, Mfap4, Gm15128, Kif4, Hnrnpa1,
GM10719, Gng5, Tyms, Ddr2, Aspm, Aprt, Clic1, Apobec3, Fbp2, Gm18359, Slamf1, H1f0, GM10717, Rpl7a-ps11, Mcm6, Poglut2, H3f3a, Hoxa3, Mpzl1, Gm15097, Sgo2a, H2az2, Itgb3bp, Iqgap1, Ifitm2,
Shmt1, Mad2l2, Xlr4b, Vim, Birc5, Rpl27-ps3, Gfpt2, Cnmd, Gstp2, Sox6, Septin2, Ccnb1, Mthfd2, Ppp1r14b, Kif11, Rpl15-ps6, Dynlt1a, Anp32e, Decr1, Smc4, Serpinh1, Eef1d, Rplp0, RP23-179K7.3, Top2a,
Plin3, Gm13167, Hspe1, Wls, Fgfrl1, Ecrg4, Gmip, Mis18bp1, G2e3, Cdca8, Dbi, Gm8186, Cdk6, Cenpe, Cyp2c55, Tacc3, Depdc1a, Eno3, Clspn, Aph1a, Gjc3, Stt3a, Anxa2, Dbf4, Banf1,
Cmc1, Atp5mc2, AK010878, Maged2, Adam2, Dlgap5, Casq1, Npm1, Myo7b, Plin2, Pde1c, Cdc20, GM11168, Rpl3-ps1, Atp6v0e, Rccd1, Snrpg, Cpne3, Cspg4, Rpl15-ps3, Kpna2, Ftdc1, GM10721, Gm9722, Nme2

Down-regulated or lower (250):
Pclo, Hpca, Scg3, Scn2a, Pja2, Cdkl5, Cldn10, Ano3, Tppp, Rab3c, Sorbs2, Epha4, Pcp4, St8sia3, Pcp4l1, Atp2b1, Nefm, Eno2, Scn8a, Ttc3, Kif5c, Epha7, Pgm2l1, Pak1, Rbfox1,
Lrrtm2, B3galt2, Celf4, Gng3, Arhgef9, Thy1, Nsg2, Mapk8ip2, Ina, Slc1a2, Peg3, Atp6v1g2, Sv2a, Syt1, Sirpa, Rims2, Aplp1, Penk, Napb, Rasgef1a, Syn2, Pak5, Kcnd2, Snca, Gad1,
Nrgn, Ttll7, Psd3, Gnai1, Chn1, Btbd8, Gabrb3, Plp1, 6430548M08Rik, Ppp3ca, Arf3, Stmn3, Chgb, Pnma8a, Alcam, Pea15a, Gria1, Ap3b2, Mef2c, Prkcb, Camk2n1, Mal2, Grm5, Caln1, Prkce,
Frrs1l, Cnr1, Cpne4, Ywhah, Enc1, Map1a, Nell2, Snap91, Atl1, Gria3, Syne1, Nrn1, Gabra1, Cadps, Ntrk2, Trim2, Kcnb1, Prkacb, Ptprd, Gabra4, Rgs4, Rgs7, Cacnb4, Rab3a, Dlg2,
Snrpn, Gria2, Spock3, Nrxn3, Akap5, Micu3, Brinp1, Lrrc17, Plcb1, Ppfia2, Gabrb1, Slc39a12, Dlgap1, Cacna1e, Vsnl1, Myt1l, Grin2a, Scn1a, Slitrk4, Atp1a3, Rasgrp1, Gabrg2, Rab6b, Camk4, Lin7a,
Sez6l2, Sorl1, Tuba4a, Tafa2, Gad2, Prkar1b, Dnm1, Gdi1, Atp2b2, Syp, Cdk5r1, Sult4a1, Slc4a10, Gda, Nrxn1, Nefl, Rit2, Gdap1, Bcl11b, Epha5, Camk2a, Gnao1, Nrsn1, Ndrg4, Tubb4a,
Mobp, Lamp5, Cx3cl1, Osbpl1a, Plppr4, Gnal, Cyria, Vstm2a, Hecw1, Cdr1, App, Tspan7, Kif5a, Lmo3, Cntnap2, Slc24a2, Erc2, Fgf12, Fbxw7, Hpcal4, Dab1, Ppp2r2b, Negr1, Gabarapl1, Pvalb,
Slc12a5, Rgs7bp, Cacna2d1, Ank3, Stxbp1, Gabbr1, Cadm2, Nme7, Gucy1b1, C1ql3, Luzp2, Atp1b1, Arpp21, Nap1l2, Ccn3, Tspan13, Ctxn1, Scg5, Rgs17, Cplx2, Rapgef4, AI593442, Kcnma1, Rtn1, Scn2b,
Tmem59l, Dpp10, Synpr, Ndn, Jakmip2, Bcl11a, Synj1, Rtn3, Gabra2, Grin2b, Elp6, Serpini1, Necab1, Ntm, Sphkap, Gpm6a, Lrrc4c, Fam171b, Mapk10, Phf24, Scn3a, Celf5, Sv2b, Stmn2, Tmx4,
Syt13, Nptxr, Fam81a, Cacng2, Map9, Ralyl, Hk1, Syt4, Nlgn1, Tanc2, Dgkb, Cnksr2, Lzts1, Tagln3, Zcchc18, Bmerb1, Nsf, Epb41l3, Snap25, Rufy3, Nmnat2, Olfm1, Pde1a, Rasgrf1, Cck

Gene list: Phenotyping Diverse Syngeneic Immunologically GSE151414 1
Study: GSE151414
